BRD-K54112192
Homo sapiens, Harmonizome dataset LINCS L1000 CMAP Chemical Perturbation Consensus Signatures

Set type: small molecule perturbation
Association: gene-small molecule associations by differential expression of gene following small molecule perturbation
Measurement: gene expression by L1000 assay

Increased expression (269):
RPS15A, PSMB2, MS4A5, RPS13, CXCL3, STAMBP, CDK1, NENF, IFT56, PRRX1, POP4, RBPJL, TWF2, FCER2, RPS3A, HOXD9, KRT33A, FAM66D, HOXB9, COL4A3, CR2, CLEC7A, G0S2, STMN1, ANP32B,
MEAF6, COPS4, RPS14, RPA3, NCBP2, PSMC6, MECR, RNF141, CLDN4, HSD17B11, COL1A2, SDHC, FRG1, MRPS15, WTAP, SNX2, TSN, EPS8, GALE, PRPS1L1, DOK2, POU3F4, DCTPP1, MLX, MMP12,
CYTH3, PPCS, KRT33B, KLF3-AS1, LSM4, ABCC3, NELFE, COA3, FAM162A, COPS6, CXCL13, ATP5F1E, ANTXR1, RWDD1, SIRPG, COPS3, MYLK3, NDUFB5, ACTR10, RAG1, TRAPPC3, UBASH3A, CCL21, PPIEL, CXCR3,
MUC4, PPIE, ATPAF2, TMCO1, SYK, USE1, FRK, IPO8, CDH17, ITGAX, ZBTB20, SEC23A, RAMP2, S1PR4, HOXD10, CR1, MRPL12, CIRBP, NUDT1, KLF5, ST3GAL4, RUVBL1, KLHL27, NFU1, ARL4A,
ACTA2, HOXD11, PSMA6, EDF1, RAB25, RFC4, CIAO2B, COL4A4, SLC5A7, MARCHF1, PHB1, CALU, UBE2I, SURF1, SASH3, BOLA1, CLUL1, FGGY, FPGS, POFUT1, LYRM9, PDXK, GMFG, ADGRE2, PAFAH1B2,
DCSTAMP, NEURL1, HLA-DRB6, FCGR2A, SEMA3C, GSTM3, WFDC8, ICA1, MEA1, SNX6, TBXAS1, RIMS1, GMFB, TMEM106C, CD1C, RXYLT1, ERCC8, UTP11, UNC5C, ADAM5, HS3ST1, TIMM9, SMARCE1, GAGE1, CAPZA2,
TYMS, SNAI2, PSG4, CYP26B1, CEACAM7, TMEM106B, PDE9A, RAE1, LBR, CST8, NFYC, GPR35, PPIC, DNALI1, POLR2G, PCCA, PDSS2, PROX1, ZFPM2, HEMK2, FBXO40, CLEC10A, CD52, HEMK1, PARL,
GTF2H4, CD1D, RPS15, PYCR1, SCN5A, TLR5, PEX2, TBL2, GALNT11, MRPL40, CCL19, ZSCAN31, GRHPR, HPF1, PSMD13, AKAP4, MRPL58, PLEKHO1, COL1A1, ARF5, SSX3, CBX3, PPIH, NDUFA6, CD1B,
DLG1, CCN5, DAPK2, CD1A, PTPRF, CARD14, DEK, ATP1B1, RHOC, PKD1L1-AS1, APOBEC3F, RNF170, RAB31, WSCD2, CLDN5, SH2D4A, SLC25A30, COQ3, LRRC61, RARRES2, NRAS, GEMIN2, ASIP, NSG2, ZNF593,
HMGCL, CFAP69, PCGF1, SLC25A11, IFT52, SERPINB13, VPS4A, POLD2, CDKN3, ATRAID, BRS3, PMS2P4, VIPR2, DYNLRB1, SPTB, NKX6-1, ELP3, KRT8, CXCL2, PPIF, MAPKAP1, DPH5, CLCA1, ZMYM6, MRM2,
RAB40B, CCDC85B, HADHA, CPPED1, PSMB1, MYT1, CCT8L2, GRM4, RARB, ANXA4, SLC18A1, PCDHGA10, TFDP3, FILIP1L, TIPRL, EPPIN, VAMP4, TM2D1, IGFBP3

Decreased expression (217):
EPRS1 PABPC3 GBA3 LPAR3 RUNX1T1 SLC16A2 GNRH1 APC AJAP1 ARID3A RPA4 IFIT2 FAM174B NAA16 ADGRL2 PHLPP1 BRCA2 KL GPM6B IL33R MBOAT7 CDH12 BBOX1 SNHG3 KIF21B
ATP5F1B HSPA9 ZNF682 PRG2 KLF8 SHANK2 MAPRE2 SLC2A9 TGS1 LRAT PLAG1 AFF2 KANK1 BHMT FKRP UGT2A3 CHD7 RPL6 OPTN SLC15A3 HAO2 SLC43A1 RPN2 CORO2B ITSN1
EEF2 GLDC ANKRD17 MAN2A1 ARHGAP32 LRP2 POU2F1 TAC1 TLN2 NPAP1 GLS2 SLC22A2 SLC22A4 STX17 PIP4K2A PAH CAPRIN2 CADPS TSPYL4 TRIM24 KIF16B ALDH8A1 MC4R CCNA1 GALR3
TTYH1 CNTN6 OCRL ADAR TNIK MYH10 LRIG1 SAA4 DST KLKB1 KLRG1 POU5F1P3 HSPA2 WNK1 IQGAP1 SLC38A10 HELLS GLA SEMA4A EVL PHF24 FOXH1 PRTN3 OSBPL9 CRHBP
APOM PPP2R2B SLC22A1 GLUD1 KIAA1549L PPFIA1 MS4A3 PCNT ZNF473 FAM193A GIPC2 KCNAB2 PLEKHA5 THSD4 FZD4 RAB17 DNAJA4 TADA2A UNC13B USP2 PDIA6 PKD1P1 CXXC1 TPR OVGP1
OPRK1 CALCA TARDBP ATF7IP EFNB2 BICRA ZIC3 PARP4 SLC13A3 SLC7A9 ORC1 ABCB1 SLC2A11 VAMP1 SLC7A1 HSPA1A LOC202181 MIA3 ZNF34 TRIM36 KCNV1 FKBP11 RAPGEF2 GABRG3 SLC17A9
TNS3 NUCLEOLIN RNF44 BHMT2 SERPINI1 MINDY2 LGMN RNF10 MAGEA4 IKZF3 AZGP1P1 MKNK2 SORL1 AFM ROR1 XKR8 APBB3 ERC2 ARHGAP33 ARFGEF1 SAP30L-AS1 TTC17 HSPH1 AQR PITRM1
CRYAA NCAN DDB1 SLC38A1 IL1RAPL1 RBM19 CIT IFIH1 ZBED4 SFRP1 PCDH8 IL18R1 SEC63 ADGRA3 SLC17A3 HSPD1 IL12RB2 ETNPPL RGN EDNRB CUBN GRB10 SDS TMEM35A RSF1
MDN1 FGF1 FBXO46 TRAK1 MLEC NAP1L3 KCNA3 HNRNPAB ANGPTL3 PMEL CYP26A1 KCNMB3 PITPNA CAMSAP1 TUT4 ACSBG1 MTUS2
